# Hydrazobenzene

Organism: Homo sapiens
Source: Enrichr library LINCS L1000 Chem Pert Consensus Sigs
Set type: genes differentially expressed after treatment with a drug or compound
Resource: https://maayanlab.cloud/sigcom-lincs/#/Download

Up-regulated or higher (246):
ACAA1, AEBP1, AFP, AGAP1, AGT, AGTR1, AHSG, ALOX5, AMBP, AMPD2, APC, APOA2, APOB, APOC2, APOC3, APOH, APOM, AQP3, AQP9, ARG1, ASB8, ASPN, ATAD2, AZGP1, C1R,
C1S, CALD1, CAPN1, CASP2, CCR1, CD74, CD99, CDC42, CDH6, CFB, CFI, CHCHD7, CHN2, CHST1, CIAO3, CKAP4, CLC, CLDN4, CLEC11A, CLIC1, CNR1, COL1A2, COL3A1, COL5A1, COL6A2,
CP, CPB1, CPB2, CRISP3, CTNNB1, CTSZ, CYP1B1, DACT1, DBN1, DCN, DCT, DEGS1, DEPTOR, DNAJC12, DNM1L, DPP3, DSP, DUSP3, DUSP9, EDNRA, EIF1AY, EIF5A, EML4, ENAH, EPCAM,
EPHA3, F13A1, FADS2, FAP, FBXO11, FBXO3, FCER1G, FCGR3B, FCN1, FGFR2, FGFR3, FGG, FJX1, FKBP14, FZD3, G0S2, GALNT3, GAS2, GCH1, GLDC, GPATCH8, GREM1, GRIA2, HAT1, HLA-DRA,
HLA-DRB1, HNRNPL, HNRNPUL2, HOXC10, HP, HPD, IFI6, IFITM1, IFITM2, IFITM3, IGF2BP3, IGFBP1, IGFBP5, IGHMBP2, IL1RAP, IL1RN, ISL1, ITIH2, ITIH3, JADE2, JAKMIP2, KCNE4, KDM5D, KMO, KRT19,
KRT23, KYNU, LEF1, LGALS2, LGALS3BP, LGR5, LMNB1, LMO2, LRRC15, LRRFIP1, LTF, LUM, LY6E, LYN, LYPD1, LYZ, MAB21L2, MAFB, MEIS1, MGAM, MLC1, MMP7, MNDA, MPO, MREG,
MS4A1, MUC16, MYD88, NCKAP1, NUSAP1, OBSL1, ORM1, OSBPL10, PAEP, PAX5, PCK1, PCOLCE, PDIA3, PECR, PEG3, PERP, PIK3R1, PIPOX, PITPNC1, PLA2G4A, PLAT, PLEKHB1, PLEKHF2, POSTN, PPP3R1,
PRKAR2B, PRKCB, PTPN13, QPRT, RAB20, RAB21, RAB31, RARRES2, REEP5, RERE, ROBO1, RPS4Y1, RRM2, S100A2, S100A8, S100A9, S100B, SCML1, SELENOP, SERPINA7, SERPIND1, SERPINF1, SERPING1, SLC25A14, SLC7A9,
SLPI, SNAI2, SOBP, SORBS2, SPTSSA, SSBP2, STEAP3, STK10, STK26, SYBU, TACSTD2, TAPBP, TBC1D16, TBX2, TBXA2R, TCIRG1, TDO2, TF, TFRC, TGFB1, THBS2, TIMM22, TIMP1, TIMP3, TLN1,
TMEM176B, TMEM223, TMEM45A, TMT1A, TNC, TNFRSF11B, TRPS1, TSPAN8, TUBA4A, UGT2B28, VNN2, VPREB3, WASF1, YWHAZ, ZBED1, ZC3H13, ZIC1, ZNF134, ZNF586, ZNF652, ZSCAN18

Down-regulated or lower (244):
ABAT, ABCC5, ABCG1, ACKR3, ACOT9, ACTC1, ADGRL2, ADH5, ADIRF, ADRB2, AGA, AHCYL1, AIM2, AKR1B1, AKR1B10, AKR1C3, AKT3, ALCAM, ALDH1A1, ALDH2, ALOX15B, ANOS1, AOC1, AOPEP, AOX1,
APOD, ARL4A, ARMCX1, ARMCX2, ATP6V1D, ATP8A1, BASP1, BCKDHA, BDNF, BEX1, BEX3, BHLHE41, BMP2, BSG, BTG3, C2CD5, CA12, CALML3, CAPG, CASP10, CAVIN2, CD38, CDH13, CEACAM5, CELF2,
CEP55, CHEK1, CHRDL1, CLDN5, CLDND1, COG7, CPOX, CRYAB, CRYM, CST1, CST4, CTSE, CUX2, CXCL1, CXCL12, CXCL2, CXCL3, DAPK1, DHRS2, DHRS7, DKK1, DLD, DNAJA3, DNAJB6, DSG3,
DUOX1, DUOX2, DYRK4, E2F2, ECM1, EHD2, ENO2, EPHA2, EPHB2, EPHB3, F2RL1, FABP4, FAM107A, FGF13, FMO2, FOXE1, GABRA5, GALC, GALNT12, GAS6, GATA6, GEM, GJA1, GNAL, GOLGA8H,
GPRC5B, GPX1, GPX2, GRB10, GSPT2, GSTP1, HBEGF, HEXB, HSBP1, HSD17B4, HSPA8, HTATIP2, ICAM2, ID1, IFI27, IGF1, IGFBP4, IGFBP6, IKZF1, IL15, IL32, IL6, IRF8, ISG20, KDM3A,
KIF20A, KLF4, KRCC1, KRT81, LAMA3, LAMB1, LDHB, LEFTY1, LMO3, LTBP2, MAGEH1, MALL, MAMLD1, ME3, MEF2C, MID1, MSLN, MSMB, MT1E, MT1M, MYBPC1, MYL6B, NANS, NDRG4, NEBL,
NECTIN3, NKX2-1, NMRK1, NOTCH1, NPTX2, NR3C1, NR4A1, NTRK2, NTS, NUPR1, OFD1, OLFML2A, P3H2, PAPSS2, PARM1, PGF, PHLDA1, PLCB4, PLD3, PLEKHJ1, PNKP, PNMA8A, POPDC3, PPARG, PPP1R16B,
PRSS3, PTGER4, PTN, PTPRD, PTTG1, PTX3, RAPGEF2, RBM34, RFK, RFTN1, RGS5, RNASE1, RPL39L, RPS5, RRAS2, RYR1, SCNN1A, SELENOW, SERPINB4, SERPINB9, SFRP1, SLC38A1, SLC6A8, SLIT1, SMAD3,
SMURF2, SNAP25, SNAPC1, SNCA, SPOCK1, SPRY2, SRPX, ST3GAL5, STAT4, STN1, SULT1B1, SULT1C2, SYT1, TARP, TCN1, TESC, TFF1, TFPI2, TG, THBD, TLE4, TM9SF3, TMEFF1, TMSB15A, TNFSF10,
TNNC1, TP53I3, TRIM37, TSC22D1, TTC39A, TTN, UBE2A, UBE2S, UGCG, VEGFC, VWF, WDTC1, WIF1, YPEL1, ZBTB18, ZBTB38, ZFAND6, ZNF185, ZNF22
